Organism: Homo sapiens
Source: Harmonizome dataset LINCS L1000 CMAP Signatures of Differentially Expressed Genes for Small Molecules
Set type: small molecule perturbation
Association: gene-small molecule associations by differential expression of gene following small molecule perturbation
Measurement: gene expression by L1000 assay

Increased expression (41):
- MSMO1 (methylsterol monooxygenase 1)
- FADS1 (fatty acid desaturase 1)
- DHCR24 (24-dehydrocholesterol reductase)
- SRC (SRC proto-oncogene, non-receptor tyrosine kinase)
- RHOBTB3 (Rho related BTB domain containing 3)
- 1060P11.3
- CSGALNACT1 (chondroitin sulfate N-acetylgalactosaminyltransferase 1)
- LMO2 (LIM domain only 2)
- HMGCR (3-hydroxy-3-methylglutaryl-CoA reductase)
- G3BP1 (G3BP stress granule assembly factor 1)
- HMGCS1 (3-hydroxy-3-methylglutaryl-CoA synthase 1)
- POLR1D (RNA polymerase I and III subunit D)
- CYP51A1 (cytochrome P450 family 51 subfamily A member 1)
- DBI (diazepam binding inhibitor, acyl-CoA binding protein)
- TOX3 (TOX high mobility group box family member 3)
- OBSL1 (obscurin like cytoskeletal adaptor 1)
- PAPSS2 (3'-phosphoadenosine 5'-phosphosulfate synthase 2)
- CA2 (carbonic anhydrase 2)
- MAP7 (microtubule associated protein 7)
- NME4 (NME/NM23 nucleoside diphosphate kinase 4)
- CAST (calpastatin)
- LDLR (low density lipoprotein receptor)
- SLC47A1 (solute carrier family 47 member 1)
- EPS8 (EGFR pathway substrate 8, signaling adaptor)
- FUCA1 (alpha-L-fucosidase 1)
- SPARC (secreted protein acidic and cysteine rich)
- SASH1 (SAM and SH3 domain containing 1)
- SQLE (squalene epoxidase)
- QPCT (glutaminyl-peptide cyclotransferase)
- SORBS2 (sorbin and SH3 domain containing 2)
- DNAJC12 (DnaJ heat shock protein family (Hsp40) member C12)
- FDPS (farnesyl diphosphate synthase)
- C1orf115 (chromosome 1 open reading frame 115)
- SLC27A3 (solute carrier family 27 member 3)
- SCYL3 (SCY1 like pseudokinase 3)
- CLIC4 (CLIC family member 4)
- FDFT1 (farnesyl-diphosphate farnesyltransferase 1)
- SCD (stearoyl-CoA desaturase)
- DHCR7 (7-dehydrocholesterol reductase)
- LSS (lanosterol synthase)
- HOXC6 (homeobox C6)

Decreased expression (43):
- GCH1 (GTP cyclohydrolase 1)
- SLC16A1 (solute carrier family 16 member 1)
- CDC42 (cell division cycle 42)
- SERPINE1 (serpin family E member 1)
- G0S2 (G0/G1 switch 2)
- WARS1 (tryptophanyl-tRNA synthetase 1)
- KLF4 (KLF transcription factor 4)
- DHRS2 (dehydrogenase/reductase 2)
- ME2 (malic enzyme 2)
- MCL1 (MCL1 apoptosis regulator, BCL2 family member)
- CD24 (CD24 molecule)
- IKZF1 (IKAROS family zinc finger 1)
- EGR1 (early growth response 1)
- CSRP2 (cysteine and glycine rich protein 2)
- NIBAN1 (niban apoptosis regulator 1)
- STK10 (serine/threonine kinase 10)
- CELF2 (CUGBP Elav-like family member 2)
- PHLDA1 (pleckstrin homology like domain family A member 1)
- CXCL8 (C-X-C motif chemokine ligand 8)
- IRF1 (interferon regulatory factor 1)
- ASPN (asporin)
- PLBD1 (phospholipase B domain containing 1)
- IGFBP2 (insulin like growth factor binding protein 2)
- CX3CR1 (C-X3-C motif chemokine receptor 1)
- KLF10 (KLF transcription factor 10)
- FBN2 (fibrillin 2)
- RNF167 (ring finger protein 167)
- COL6A3 (collagen type VI alpha 3 chain)
- ALDH1A3 (aldehyde dehydrogenase 1 family member A3)
- DSP (desmoplakin)
- ZNF423 (zinc finger protein 423)
- ODC1 (ornithine decarboxylase 1)
- LCN2 (lipocalin 2)
- EFEMP1 (EGF-like fibulin extracellular matrix protein 1)
- F2RL1 (F2R like trypsin receptor 1)
- IER3 (immediate early response 3)
- SCAND1 (SCAN domain containing 1)
- PTGER4 (prostaglandin E receptor 4)
- STX1A (syntaxin 1A)
- ACKR3 (atypical chemokine receptor 3)
- COL6A1 (collagen type VI alpha 1 chain)
- IGF2BP3 (insulin like growth factor 2 mRNA binding protein 3)
- THBS4 (thrombospondin 4)

Gene set: BRD-K51918615_-666_HEPG2_6.0_h_10.0_um
